Set: CPC003 HA1E 6H-way 170523-10.0
Species: Homo sapiens
Database: Enrichr library LINCS L1000 Chem Pert
Set type: genes differentially expressed after treatment with a drug or compound
Resource: https://clue.io/

Up-regulated or higher (112):
- JMJD7 (jumonji domain containing 7)
- ITPK1 (inositol-tetrakisphosphate 1-kinase)
- ASMTL (acetylserotonin O-methyltransferase like)
- TAPBPL (TAP binding protein like)
- ITCH (itchy E3 ubiquitin protein ligase)
- P2RY13 (purinergic receptor P2Y13)
- CPD (carboxypeptidase D)
- RFX1 (regulatory factor X1)
- HSPG2 (heparan sulfate proteoglycan 2)
- ATP6V0E1 (ATPase H+ transporting V0 subunit e1)
- ALG12 (ALG12 alpha-1,6-mannosyltransferase)
- IFT122 (intraflagellar transport 122)
- IDUA (alpha-L-iduronidase)
- TG (thyroglobulin)
- BRD3OS (BRD3 opposite strand)
- ZNF821 (zinc finger protein 821)
- DCAF11 (DDB1 and CUL4 associated factor 11)
- SYNRG (synergin gamma)
- DPF2 (double PHD fingers 2)
- KDM4A (lysine demethylase 4A)
- SNHG20 (small nucleolar RNA host gene 20)
- INTS9 (integrator complex subunit 9)
- GRN (granulin precursor)
- CDH3 (cadherin 3)
- JAK3 (Janus kinase 3)
- HFE (homeostatic iron regulator)
- PPIC (peptidylprolyl isomerase C)
- IGFALS (insulin like growth factor binding protein acid labile subunit)
- KIRREL1 (kirre like nephrin family adhesion molecule 1)
- ENDOU (endonuclease, poly(U) specific)
- PLCE1 (phospholipase C epsilon 1)
- PTMA (prothymosin alpha)
- PPP1CA (protein phosphatase 1 catalytic subunit alpha)
- ITGA7 (integrin subunit alpha 7)
- ATP8B2 (ATPase phospholipid transporting 8B2)
- PTN (pleiotrophin)
- CLIP1 (CAP-Gly domain containing linker protein 1)
- C5 (complement C5)
- IGF2R (insulin like growth factor 2 receptor)
- PAX4 (paired box 4)
- PDGFRA (platelet derived growth factor receptor alpha)
- WNT7A (Wnt family member 7A)
- PSG3 (pregnancy specific beta-1-glycoprotein 3)
- ANP32A (acidic nuclear phosphoprotein 32 family member A)
- RREB1 (ras responsive element binding protein 1)
- CYP1A2 (cytochrome P450 family 1 subfamily A member 2)
- IFT81 (intraflagellar transport 81)
- ITSN2 (intersectin 2)
- GYS1 (glycogen synthase 1)
- TBC1D1 (TBC1 domain family member 1)
- RNH1 (ribonuclease/angiogenin inhibitor 1)
- UBR7 (ubiquitin protein ligase E3 component n-recognin 7)
- DECR2 (2,4-dienoyl-CoA reductase 2)
- PRAF2 (PRA1 domain family member 2)
- ACTL7A (actin like 7A)
- MSX1 (msh homeobox 1)
- PRSS23 (serine protease 23)
- PCLAF (PCNA clamp associated factor)
- ABCA4 (ATP binding cassette subfamily A member 4)
- LMO4 (LIM domain only 4)
- AFF1 (ALF transcription elongation factor 1)
- MPZL1 (myelin protein zero like 1)
- NCR1 (natural cytotoxicity triggering receptor 1)
- MOG (myelin oligodendrocyte glycoprotein)
- FLJ42627 (uncharacterized LOC645644)
- RPUSD2 (RNA pseudouridine synthase domain containing 2)
- ADH5 (alcohol dehydrogenase 5 (class III), chi polypeptide)
- LOC145678
- NPHS1 (NPHS1 adhesion molecule, nephrin)
- CEP76 (centrosomal protein 76)
- TANK (TRAF family member associated NFKB activator)
- WSB1 (WD repeat and SOCS box containing 1)
- EPHX2 (epoxide hydrolase 2)
- CASC3 (CASC3 exon junction complex subunit)
- KIF18B (kinesin family member 18B)
- BIRC5 (baculoviral IAP repeat containing 5)
- FOXC2 (forkhead box C2)
- CCL25 (C-C motif chemokine ligand 25)
- NPHS2 (NPHS2 stomatin family member, podocin)
- PREPL (prolyl endopeptidase like)
- AP2S1 (adaptor related protein complex 2 subunit sigma 1)
- NRXN2 (neurexin 2)
- IGHM (immunoglobulin heavy constant mu)
- USP15 (ubiquitin specific peptidase 15)
- PKLR (pyruvate kinase L/R)
- ZNF83 (zinc finger protein 83)
- POLR2I (RNA polymerase II subunit I)
- HEMK1 (HemK methyltransferase 1, mitochondrial release factors N(5)-glutamine)
- APEH (acylaminoacyl-peptide hydrolase)
- WSB2 (WD repeat and SOCS box containing 2)
- NR4A1 (nuclear receptor subfamily 4 group A member 1)
- NCKAP1 (NCK associated protein 1)
- APOA1 (apolipoprotein A1)
- MEAK7 (MTOR associated protein MEAK7)
- FZD9 (frizzled class receptor 9)
- NPEPL1 (aminopeptidase like 1)
- CALY (calcyon neuron specific vesicular protein)
- NKAPD1 (NKAP domain containing 1)
- MLEC (malectin)
- PHKA1 (phosphorylase kinase regulatory subunit alpha 1)
- PDLIM4 (PDZ and LIM domain 4)
- OR10J1 (olfactory receptor family 10 subfamily J member 1)
- ATXN10 (ataxin 10)
- ATP5F1D (ATP synthase F1 subunit delta)
- CEP104 (centrosomal protein 104)
- TJAP1 (tight junction associated protein 1)
- ITGA4 (integrin subunit alpha 4)
- ANO10 (anoctamin 10)
- REEP4 (receptor accessory protein 4)
- GRK6 (G protein-coupled receptor kinase 6)
- COPS7B (COP9 signalosome subunit 7B)
- ZNF10 (zinc finger protein 10)

Down-regulated or lower (82):
ABCF3 ACTL8 ADAMTS12 ADAMTS2 ADCY2 ADRB3 APOC2 ARHGAP25 ASB1 ASMT ATP4A ATXN7L1 BABAM2 BEND5 BID BLNK BLOC1S1 BRD4 BTC BTN3A1 C2 CACNB1 CALM1 CAPRIN1 CCL5
CD82 CD84 CDK16 CLEC7A CLOCK CNIH1 CPS1 CPS1-IT1 CREBBP CSH1 CSN2 CSNK1G1 CYP2A7 DAXX DDR1 DDX3X DEGS1 EHMT1 ELOC ENOPH1 EPB41L2 EPO FCAR FUT9 GFI1B
GLP2R GOLPH3 GORASP2 GRK3 GTF2E2 GTPBP1 HESX1 HROB INTS15 ITGB5 KAT6A LDB3 LSR MAPKAPK2 NCK2 NTRK2 NUS1P3 OXCT1 PLEKHJ1 PMS2P3 PSMD9 RAI14 RASGRF1 RECK RPN1
SKIC2 STAT5B SUPT20H TFDP1 TP53BP1 WDR26 ZNHIT2
